Organism: Mus musculus
Source: Enrichr library Gene Perturbations from GEO
Set type: genes differentially expressed after knockdown, knockout, mutation or overexpression of the named gene
Resource: http://www.ncbi.nlm.nih.gov/geo/

Up-regulated or higher (180):
Gm8096, Atp8b4, Apbb2, Snora19, Etv5, Aldh18a1, Tars1, Rpp38, Gm3642, Mir142, 6330407A03Rik, Or4n4b, Gm5796, Prss3b, Dusp7, Eprs1, Atf5, Aars1, BC005685, Ccl3, Mtss1, Cdkn1a, Psph, Snora75, Psat1,
Mir30e, Cldn12, Adm2, Ctrl, Slc1a4, Tamalin, Cmpk2, Pdha1, Mx1, Hspb1, Lyl1, Fos, Snord58b, Snhg16, Phlda3, Gpt2, Eif4ebp1, Zfp268, Ahnak, Plk3, Spire1, Iars1, Snora16a, Ier2, Clec5a,
Soat2, Thrb, Prrg4, Wfdc6a, Trib3, Rhbdd1, Atf4, Gars1, Gm10484, Shmt2, Klf4, Adrb2, 4930555G01Rik, Hspa5, Tsc22d3, Gcnt2, Eif2s2, 7330403C04Rik, Vegfa, Gm10759, Tnfsf9, Gm3667, Pnet-ps, Gm10340, Gpr141,
Plcb4, Dusp4, Yars1, Lars1, Fosb, Gm3500, Cel, H3c15, Nars1, Phgdh, Hspa1b, Igkv1-135, Gypa, Ccl2, H1f3, Slc38a2, Ccnd2, Pik3c2b, Nfkbiz, Dleu2, Igf2bp3, Zfp986, Asns, B230325K18Rik, Tbrg3,
Sesn2, Ciart, Aldh1l2, Dpep2, Gm3373, Gm7609, Egr1, Septin11, Sars1, Cfh, Mars1, Mthfd2, Pparg, Dus4l, Snord87, Arl11, Snora28, Jdp2, Phf11d, Pik3r6, Chac1, Dnal1, Pycr1, Coxfa4l3, Phf11c,
Egr2, Cpa1, Slc14a1, Xpot, Dusp1, Ndrg1, Il6, Dusp18, Mir505, Rsad2, Rgs1, Atf3, Gm10406, Cldn13, Mthfd1l, Amy2a4, Ddit3, Cox6a2, Reep6, Gm3020, Jun, Cars1, Pck2, Gm10409, Itgad,
Amy2a5, Phxr4, Dgkg, Tnfrsf13c, Kctd4, Dnajb1, Gm3002, Arl14ep, Snora44, Slc16a14, Gm3173, Xaf1, St6galnac1, Arpc5l, Pvt1, Rhob, Zg16, Slc7a5, Snora31, Slc38a7, Inpp4b, Hspa9, Slc7a1, Slc7a3, Nrp1, Scarna13,
Dnaja1, Slc6a9, Sccpdh, Rassf8

Down-regulated or lower (420):
Ccl9, Tmem267, Slc35f5, Man2a2, Mgat2, Il12b, Bcl2l11, Slamf6, Kctd12b, Clec4a1, Usp11, Snd1, Adgre4, H2-Eb2, Igkv6-23, Jchain, Sting1, Dhrs3, Klra17, Il2rb, Cd8b1, Tmem214, Bcl11a, P2rx5, Slc39a7,
Tor1b, Lbr, Uap1, Slc30a4, Adora2a, Lgals3bp, Lrrc8c, Btd, Arsb, Tlr5, Gzma, Rpn1, Dpy19l1, Tmem131l, Serpinb1a, Nup210, P2ry13, Rras2, Timp2, Igkc, Il7r, Tspan17, Adgre1, Dnajb11, Il21r,
Gca, St3gal3, Ergic3, Cltrn, Lamp1, Tmem129, Rpn2, Hgsnat, Igkv5-43, Ostc, Pigt, Pcsk5, Selenos, Slc1a5, Tmem176a, Jkamp, Cd7, Fcer1g, Ralgapb, Serpinb2, Tapbp, Cd81, Cd4, Abcd2, Ndufa9,
Plpp5, Slc52a2, Mreg, Adgrf5, Tgfb1, Tnfrsf23, Slc25a17, Mir671, Creld2, Itm2a, Mpzl2, Abhd17a, Ccl5, Atp8a1, Snx25, Eef1g, Sh2d1b1, Atf6b, Gp2, Cyp7b1, Hspa13, Gclc, Adgrg5, Slc7a8, Ms4a1,
Slc38a1, Surf4, Cnpy2, Cd209e, Nipal1, Ccr7, Rnf217, Lgmn, Flt1, Cacnb3, Cybb, Sirpd, Armcx2, Plxnb2, Esyt1, Rtn1, Il1b, Gadd45b, Rnf125, Lpcat1, Vopp1, Msn, Idi1, Apol7c, Daglb,
Dhcr24, Tgm2, Stt3a, Tm4sf5, Dele1, Igkv4-80, Ighg3, Ddost, Idh1, Tmem176b, Siglece, Limd2, Hmgcr, Pfkfb1, Esam, Atp1b3, Hyou1, Atraid, Ltbp2, Retreg2, Il4i1, Clptm1l, Insig1, Rprd2, Alg1,
Vcam1, Yif1a, Fcgrt, Fam234b, Ear10, Erp44, Dpp7, Cd300e, Cnnm4, Cpd, Idua, Ear12, Anxa3, Gal3st2c, Trf, Sidt2, Sdc3, Glce, Itgb2, Qsox2, Arl5c, Igk-V1, Notch4, Sell, Zdhhc8,
Slc44a1, Mxd4, Hsd17b7, Lag3, Sucnr1, Clec4a3, Ncr1, Tor4a, Fbxl6, Ccl6, Pira11, Leprot, Ighv3-6, Cnpy3, B4galt1, Plod1, Tmem39a, Pcdh1, Sirpa, Megf9, H2-M2, Txndc11, Tmx3, Ms4a4c, Cyp51,
Igf2r, Nkg7, Suox, Chil5, Fscn1, Fdps, Stat4, Igkv19-93, Itga3, Tmem87a, Hmgcs1, Cd209a, Ncln, Man2b2, Fdft1, Eno3, Cd207, Lnpep, Tmem19, Ccl22, St14, Mefv, Nudt17, Furin, Igkv4-68,
Ndufs2, Ptgis, Man2a1, Efnb1, Sort1, Itpripl1, Manba, Abca7, Tex2, Igkv8-30, Abca2, St3gal4, Asprv1, Pde3b, Abca3, Tpp1, Ttyh3, Icos, Ece1, Spcs3, Il4ra, Jag1, Lad1, Sppl2b, Ly6i,
Tmem260, Spns3, Tmem238, Fads2, Mlec, Smpd1, Cd63, Fgl2, Rnf130, Slc2a6, Lrrc3, Get1, Fndc5, Tlr7, Cdh17, Arhgap42, Crtap, Plbd2, Oxct1, Ctsb, Pbxip1, Zdhhc2, Il2rg, Ace, Acvr1b,
Il17ra, Lrp10, Fcgr2b, Adcy6, AI504432, Gm2a, Ggt5, Sema6d, Ppbp, Armcx3, Man1a, Calu, Stard13, Rgl1, Fcrla, Ighv1-26, Tspan3, Galns, Fcgr4, LOC433053, Syt11, Ms4a4b, Eif2ak3, Retreg3, F11r,
Ctsd, Abcb1a, Npl, Piezo1, Slc50a1, Ripor2, Kcnab2, Pomgnt1, Srebf2, Fmo5, Dnajb9, Entpd7, Glrx, Zeb2, Atxn1, Tspan2, Igsf6, Txndc5, Apol7b, Atp13a2, Socs2, Stim1, Ldlr, Mknk1, Slco5a1,
Ighv1-72, Cd300ld, Sharpin, Aldoc, Sqle, Csf1r, Tmem127, Grn, Stard4, Ighv1-53, Klhl18, Iglv1, Camkmt, Edem1, Dnajc16, Gpm6b, Alg2, Dkk3, Tnfrsf4, Igkv4-91, Stim2, Ptprs, Nucb2, Nxn, Igh-VX24,
Cyb561d2, Tmem94, Retsat, Atp1a1, Ighv14-2, Cd22, Creb3l2, Gaa, Pilra, Pramel27, Ccng2, Ear2, Pla2g7, Wfdc17, Igkv4-70, Nus1, Ccr9, Dnajc10, Adgrl3, St8sia6, Arc, Dgkk, Aldh1a2, Dhx57, Sorl1,
Chid1, Abcg1, Slc30a5, Man1b1, Igkv1-117, Igkv8-19, Hic1, Tex264, Stra6l, Fgr, Cmc2, Slc20a2, D030025P21Rik, Kcnk6, BC004004, P4hb, Cd209d, Abca13, Marchf6, Stk39, Slc12a2, Spic, Igkv6-20, Sema7a, Ndst1,
St3gal5, Ext2, Papss2, Dgat2, Spint1, Marcksl1, Bloc1s1, Ighm, Itgav, LOC435333, Evi2a, Mab21l3, Cbr3, Slc25a35, Cysltr2, Gpr108, Btbd1, Ttc13, Nucb1, Gbp5

Set: Xbp1 KO mouse GSE52857 sample 2765
Study: GSE52857
